Gene set: Hmga1 Foxm1 Synergistically Angiogenesis GSE129915 2
Species: Homo sapiens
Database: Enrichr library RNAseq Automatic GEO Signatures Human
Study: GSE129915
Set type: genes differentially expressed between conditions of a GEO RNA-seq study

Up-regulated or higher (250):
ABCC1, ABCG2, ABHD14B, ABHD6, ACTN4, AIFM2, AKT1S1, ALDH4A1, ALG12, ALG5, AMBRA1, AMFR, AMH, ANO10, AP1S1, AP2A2, ARHGEF18, ARMC7, ARMC9, ARRB2, ASB13, ATG2A, ATP5PO, B4GALT3, BAG1,
BAK1, BCL9L, BLOC1S4, BLVRB, BRI3, BTF3L4P2, C14orf119, C1orf216, C1orf50, CAMKK2, CAPN1, CAPZB, CARD11, CC2D1A, CCDC107, CCDC88C, CDR2L, CERS2, CLPTM1, CLTB, COASY, COLGALT1, COMMD7, COMT, CORO1B,
COX7B2, CPT1A, CRY2, CT83, CTSL, CYB561, CYFIP1, CYFIP2, DAD1, DAGLB, DAPK3, DEDD2, DGCR2, DHRS7B, DHX35, DTNB, DUSP10, DUSP23, DYRK4, EFHD1, EGFL7, ELMO2, ELOVL1, EMC10, EMC3,
EMP3, ENTPD6, EPHX4, ERCC1, ESRRA, EVA1A, EXTL3, FAM32A, FAM53B, FCMR, FSCN1, FZD2, GABARAP, GIPC1, GLIS2, GMDS, GPR176, GRHPR, GSTM4, H1-2, HEBP1, HLA-E, HOMER3, HS6ST1, HTT,
HYAL2, ID4, IDH3G, IFIT1, IFITM3, IGSF8, IKBKG, IL24, ITPA, ITPKC, JAGN1, KCNAB2, KLF15, KRT80, KYAT1, LDLRAP1, LDOC1, LPCAT1, LRRC41, LRSAM1, LYPD6B, LYPLA2, LYSMD4, MAP2K2, MAPK8IP1,
MBOAT7, MCRIP2, MFGE8, MGAT4B, MGRN1, MIEF2, MINK1, MKNK2, MLF2, MORN4, MRPL33, MTMR14, MTSS2, MYC, MYD88, MYORG, NAA60, NADSYN1, NCBP2AS2, NDRG3, NDUFB4, NDUFC1, NDUFS2, NECAP2, NEK6,
NFS1, NRBP1, NSDHL, NSMF, NXN, P2RY11, PACS2, PDXK, PEF1, PHETA1, PI4K2A, PIK3R2, PITRM1, PKP3, PLCB3, PLD2, PLEKHM1, PODXL2, PPM1H, PPME1, PPP1R12C, PPP2R1A, PPP6R2, PRDX1, PSMA6,
PSMB1, PUDP, R3HDM4, RABGGTA, RAPGEF1, RASSF7, RETSAT, RP11-286N22.8, SAMD10, SBF1, SCAMP4, SCAND1, SDF2, SDHAF1, SDHAF2, SELENOM, SELENOW, SERTAD3, SFN, SHC1, SLC22A20P, SLC25A20, SLC25A29, SLC27A4, SLC38A12,
SLC41A3, SLC45A4, SLC48A1, SMARCD1, SNPH, SNX8, SPATA2L, SQSTM1, STIM1, STUB1, SUSD2, SYNGR2, TBC1D2, TGM1, TMEM14C, TMEM164, TMEM185A, TMEM268, TMEM43, TNFAIP1, TNFRSF12A, TOR4A, TPRG1L, TRAF3IP2, TRAF4,
TRIM21, TRIM27, TRPC4AP, TTC12, TXNIP, UBAP1, UBE2F, UBOX5, UBTD1, UBXN6, ULBP2, UQCR10, UQCRC2, URGCP, UROD, VASP, VPS11, VPS28, VRK3, WWC1, ZC3H7B, ZFAND3, ZFP36, ZFYVE27, ZNF524

Down-regulated or lower (250):
SERPINE1, DNAL1, SIPA1L1, TMEM216, RAPGEF6, SPCS3, TMEM245, ZNF681, KIAA1549, MIS18BP1, SNTB2, LSM14B, PABIR2, LPGAT1, HELLS, CHAMP1, ZNF629, SEPTIN10, CARNMT1, HMGA1, AADAT, ZNF697, DEPDC1, NUP210, GXYLT1,
IPMK, ZGRF1, TOPBP1, EPM2AIP1, IFT56, APPL1, ZNF326, PIGK, LYSMD2, CDK1, VPS36, CH507-42P11.8, CNOT6, CCDC43, EPN2, URI1, ANP32E, TIAM2, BCL2L2, STRN4, GPR137C, CENPK, FKTN, RTKN2, CCN2,
MRE11, PRRG1, PHLDB2, FAM161A, SMIM15, DNAJC21, TMED8, NSD3, ZCCHC10, CPAP, SUCO, ADO, USP1, GNG11, SMC4, AGPAT2, EPB41L4B, PCBD2, PMEPA1, SHISA2, TTC19, B4GALT1, ECT2, CCDC14, BRCA2,
TRIM44, FAM177A1, NHLRC2, SRSF8, BAZ2A, UTP14C, ZMYM1, METTL4, HMGA2, PANX1, HMGB1, BIRC2, CFL2, CEP152, MALT1, ZNF772, DLG4, KLHL42, HAUS6, B4GALT5, GNAI3, ARHGAP11B, PAG1, EHBP1L1, SKA2,
TGFBR1, FAM91A1, DNAAF9, PAN3, DUSP7, STX7, SS18, ADAM19, LMLN, BZW1, LNPK, NIPAL1, CCP110, CASP7, BICC1, EFCAB14, NT5DC3, ZNF519, CSNK1G1, RFX7, GALNT3, CEP57L1, EIF5B, GNG10, ALG10B,
PALB2, MOCS2, PRKAR1A, NPTXR, MON2, WBP1L, MEST, PRICKLE2, TACC1, ALKBH8, KIF14, CDC27, DNAJC25-GNG10, RAB40B, TOR1AIP2, CILK1, WIPF1, SLC9A1, MAP4K4, EMB, ADPGK, ATP2B4, HAPSTR1, TRMT10A, ANOS1,
SDHD, GYS1, VPS26C, BTBD10, FBXW8, XPNPEP1, TAB2, C5orf24, ZFAND6, FSAF1, RYK, SAMD4A, HBEGF, MDFIC, PTMS, RAB22A, PNMA8A, AVL9, RAB27A, AK4, LYRM7, PPP1R18, RB1, GPATCH11, GFPT1,
ASPM, MSL2, SH3PXD2A, JAZF1, MYSM1, SATB2, MCFD2, ZNF512B, MTBP, HNRNPR, TSPAN12, GNA12, TCP11L1, TBC1D2B, C1orf115, RIF1, SLC26A2, PRKAA2, SLC35H1, SOAT1, CBX5, FRS2, RASSF3, SYPL2, PIGN,
PIGA, ATAD5, XKR8, CALR, LIFR, PALM2AKAP2, ZBTB47, AKT3, ZNF827, RCAN3, PGRMC1, PERP, MYBL1, TDRKH, CHD7, MAGEC1, IFT54, RPRD1A, RPS6KA3, MAIP1, KIAA1958, SENP5, STK38, ZNF367, BTRC,
CAPZA1, SNRNP27, SLC9A6, RDX, RAB11FIP1, NECTIN3, DCBLD2, SHLD2, MTPN, PLK4, KATNAL1, SUPT20H, PGPEP1, SMC2, STC1, ZNF826P, FCF1, PPP2R5A, SUDS3, CEP128, CHSY1, ERGIC1, SARNP, MFAP3, UTP25
